SNX32
Homo sapiens, Harmonizome dataset LINCS L1000 CMAP CRISPR Knockout Consensus Signatures

sorting nexin 32.  (NCBI Entrez Gene Database, 254122)

Link: https://ncbi.nlm.nih.gov/gene/254122
Set type: gene perturbation
Association: gene-gene associations by differential expression of gene A following perturbation of gene B
Measurement: gene expression by L1000 assay

Increased expression (250):
LTF, STEAP1, GLOD4, SYNGR3, SRPX, NRN1, DEFB1, MAL, GNAS, SNHG32, NIBAN1, MAP1LC3B, HLA-DQA1, FABP7, FGF13, PEG3, AK4, S100A10, ANXA1, PITX3, UCHL1, CCL20, ATF3, SELL, SLC2A3,
NPC2, GYPC, CYP1B1, NEFH, RGS10, ARHGEF6, RNF167, CD59, TM9SF3, SNCA, DAZAP2, RPS4Y1, DIRAS3, S100P, GABRP, RAD23B, RGS4, RCAN1, DNTT, C1orf54, SH3BGR, IFI16, FOXG1, ALOX5, NRIP3,
CSRP3, LCP1, AKAP7, CAMK2N1, LEF1, ARHGAP6, DDX11, TUBB2A, CHI3L2, NPY, PSAP, ACP3, ADPRM, UAP1, GABARAPL1, CCK, NAMPT, PHLDA1, ARG2, H1-0, MYBPC1, VAMP5, MYO1C, PRKCB, MGP,
TNFAIP3, TMEM255A, KRT15, SORBS1, CTBS, ARHGEF12, CST3, CPD, POLR2D, CHI3L1, SERPINB2, CPVL, NKX3-1, MT1X, FCER1A, COX4I1, IL2RG, MUC5AC, MPP1, F5, PADI2, RLN1, SLC4A4, UQCRH, GDI2,
PCP4, TXNL4B, CTSB, EGR2, CLDN10, NDN, PTP4A1, GNG7, TPD52L1, NIPSNAP1, CHPT1, DRC9, FCN1, CYRIA, PLBD1, ANKRD13C-DT, NCKAP1L, SLC6A14, CCNB1IP1, GASK1B, CRYL1, NCOA4, RNASE6, POU4F1, KYNU,
EAPP, OLR1, GRB14, MYL12B, SLC2A10, EIF1AY, SSR4, GREB1, TXNIP, MSMB, ANG, YBX3, CCL5, FMO2, CD99, RBKS, ZFP36L2, SRRD, LPAR6, GLUD1, ALOX5AP, TNIP1, SOX11, CSGALNACT1, OPTN,
SIRT3, MT1M, ALDH1A1, AP1S2, YPEL5, RARRES1, GTF2H5, LRRC17, LZTS3, ARPC3, COX7A2L, CETN2, PIGP, ORC4, VCAN, NMT2, ATP6V1F, GLIPR1, STK24, GPM6B, TAF15, PRAME, LYRM9, MRPL40, COLGALT2,
GALNT12, SEC14L2, RAB5C, PRDX6, CLDN8, RDH11, S100B, CD3D, TARBP1, HOMER1, COBL, COL5A2, TFDP2, BHLHE41, PLAUR, TSG101, GSTO1, DYNLRB1, PRKAG1, ANXA11, PFDN5, MDH2, TMBIM1, DDIT3, SLC4A1,
OLFML3, MLF1, CDH1, CHEK2, ITM2A, LDB3, GAP43, BET1, GOLT1B, ARL6IP5, SPACA9, MAGEA12, TACSTD2, CD2, PLP1, FAXDC2, PCDH9, SERPINB8, KIFAP3, MAP2K5, FNTA, ESD, RALB, PAGE4, MME,
ALDH9A1, DLST, BCAT1, TREM1, KCNJ16, AZIN1, POLB, ERAP2, FXYD3, SPCS1, ME2, CLIC1, GNA13, CLEC11A, FAM171A1, REEP5, ALDH5A1, PPM1H, CDH2, S100A7, CNIH3, ATP5MJ, MRPL33, SERPINA3, AQP9

Decreased expression (250):
CXCL14 DNAJA3 POLG2 PTK2 ZDHHC6 ACKR3 ADGRF5 CD40 MAP7 FASN ACTN4 LIMCH1 SDC1 RGS5 CBX1 SCGB1D2 DNMT1 ADCY9 ISYNA1 TNS3 SNRNP70 PMP22 OSBPL10 LAMP5 TSPAN12
TIMP3 DNMT3A CDH11 GREM1 KRT17 RASIP1 ELN MTUS1 GAS6 CA2 ADIRF RTN2 LUC7L3 HIP1 CEACAM5 SEMA3F GUSBP3 SLC29A1 LRP8 SLC75A1 PLEKHM1 CTBP2 ZNF160 GOLGA8A HPGD
RNASE1 NOTCH1 TXLNA CCNL2 LPCAT1 FBXW12 SLCO3A1 AMIGO2 ENPP2 MET CARD10 PLAT NAV2 REX1BD OLFML2A PCDH17 CDK5RAP3 EDRF1 PLXNA1 MGLL BASP1 FST ETS2 AKR1C3 AGRN
SFN CFH GPAA1 PNN RAPGEF5 JCHAIN DUSP7 SKIC2 LGR4 NKTR HAUS2 HOXD1 SCRIB PTP4A3 GTSE1 COXFA4L2 TFF3 DDAH1 DDX39A CACNA2D2 INSR HNRNPM CRIP2 BCAT2 COMP
DGKZ SH3BP4 WSB1 LAMA5 CXCL6 KLF5 FADS1 PDGFRL ZNF224 TENT4A EML3 CCND1 HELLS SLC38A1 JMJD6 BGN MECOM BTBD3 DST SLC20A1 DKFZP586I1420 KRT8 ZMIZ1 PDGFD ITPR3
SEL1L3 FARP1 UGT2B17 ACSL5 SLC4A2 PLIN2 TFRC MEST PLAU HMGN3 PDE10A TK1 RGS13 GOLIM4 ANGPTL2 PLPP2 CSK KLF13 MAN2C1 ZNF721 MMP3 KRT7 PLCB3 COL18A1 RUNX3
CES3 IGFBP4 SCAF11 SCGN INSM1 COL10A1 USP22 PNPLA6 HNRNPDL ANO10 MCAM PRR11 PLXND1 MFAP2 MYRF ADARB1 SRRT RAPSN ZNF638 LGR5 PNISR PLXNB1 INPP5A FBLN2 EPHB2
PLEC SERPINB5 ZBTB20 CPE CD320 RUFY3 PXDN SLCO4A1 SCGB2A2 PSMC5 NUAK1 XPO6 CDC25B TMEM259 AKR1B1 DOCK9 UCP2 FSTL1 ITGA6 CAPN15 KIAA0930 TNK2 PLXNB2 CXCL1 MGRN1
FSCN1 CASP10 LSS PLEKHA5 ECT2 RHOBTB2 S100A2 CFTR SGK1 MGAT4B ZNF395 ZNF611 ARHGEF40 EPHB3 LY6E MMP1 SYNE2 CHD4 RPS6KA5 TNFRSF25 GUSB ANKRD10 STK25 MCTP2 PEX2
ASS1 CDC42BPB PAQR4 SLC12A2 FABP4 FAM13A NINJ2 SOWAHC BRD4 NSD2 SPINT2 FKBP9 RBPMS SLC39A8 PYGL ATP8B1 RHOT2 KLC1 PFKFB3 PDGFRB PRDX2 FNDC3B FUT1 PLXDC1 AXL
